Ergocalciferol-15 mg/kg in CMC-Rat-Heart-1d
Rattus norvegicus, Enrichr library DrugMatrix

Set type: genes differentially expressed in rat or human cells and tissues after a compound
Resource: https://ntp.niehs.nih.gov/drugmatrix/

Up-regulated or higher (286):
Abcb10, Abcc1, Abcc4, Abra, Abtb2, Acat1, Acsl1, Adamts1, Add3, Adipor2, Adora3, Adsl, Ahdc1, Akap4, Anp32a, Apln, Apoo, Aqp7, Arhgef12, Arl8b, Armc10, Asxl1, Atp2b1, Atp5f1c, Atp5mc1,
Atp5mc2, Atp5mc3, Atp5mf, Atp6v1c1, Baat, Bach1, Bag3, Banf1, Bmpr1a, Bmpr2, Btg2, Cacna2d1, Camk2g, Capn15, Casq2, Cavin1, Cblb, Cbll1, Ccdc86, Ccnd2, Ccnt2, Cd36, Cd47, Cdc42, Cdh13,
Cdk19, Cfl1, Chd4, Chd7, Chst10, Cisd2, Ckm, Clcn1, Cldnd1, Clic2, Copz1, Coq9, Cox17, Cpd, Cpne3, Creg1, Csde1, Cul5, Cxxc5, Cyp26b1, Dapk1, Dcn, Ddx24, Ddx6, Depp1,
Desi2, Dusp2, Dusp7, Dyrk2, Eef1b2, Eef1g, Ehd4, Eif3a, Erg, Etfb, Faap24, Fam162a, Fitm2, Fos, Foxa3, Fth1, G0s2, Gabarap, Galnt2, Gatad2a, Gatad2b, Gbe1, Gda, Gldc, Glod5,
Glul, Gnao1, Golm1, Gpatch8, Gpr21, Hacd2, Hadhb, Hal, Hand1, Hccs, Hectd1, Hip1, Hipk2, HIST1H4B, Hmga2, Hrg, Hspa5, Hspb6, Hypk, Id2, Igfbp5, Il6st, Inhbe, Inpp4b, Ints13,
Irf2bpl, Isg20l1, Itgb1bp2, Itm2c, Jmjd1c, Kcnk3, Klf4, Klf6, Klf7, Klf9, Kmt5a, Kmt5c, Kti12, Lamp2, Ldb3, Lgals1, Lman1, Loxl2, Lrp6, Macrod1, Maf, Mag, Magt1, Map3k12, Med1,
Mef2a, Mgat3, Mmp2, Mpp1, Mrpl18, Mrpl43, Mrpl45, Msi2, Msl2, Mtdh, Mterf4, Mtmr9, Mxd4, Myadml2, Mylk3, Myo9b, Mypn, Ndufa3, Ndufb7, Ndufs2, Nf1, Nfib, Nlgn2, Nptxr, Nsa2,
Oxr1, P4ha1, Paics, Palm2akap2, Papola, Papolb, Park7, Pcmtd1, Pcmtd2, Pcyt1a, Pdk4, Pdlim5, Pdpk1, Pecr, Pgap2, Phlda1, Phospho1, Pkd2, Pld2, Pln, Plpp3, Plpp7, PMF31, Popdc2, Ppargc1a,
Ppp1r18, Ppp3ca, Ppp4r3a, Prkaa2, Psma4, Psmd2, Psmd4, Pts, Pum1, Pxmp4, Qki, Rab12, Rab8b, Rabl6, Rai14, Rbm25l1, Rcor1, Rgs4, Rgs5, Rhoa, Rnf166, Rpl32, Rpp14, Rpp25l, Rps17,
Rpsa, Rtn4, Rxrg, Samm50, Sars1, Scn4a, Scn7a, Sdhd, Secisbp2l, Sert1, Sertad2, Sgcb, Sh3bgr, Slc25a4, Slc6a18, Slc7a9, Spop, Srgn, Srrm2, Stat3, Stt3b, Stx4, Stx7, Dst, Tacr1,
Tcf4, Timm17a, Timm8a1, Timp2, Tmed7, Tmed9, Tmod3, Tnf, Tnrc6a, Tob2, Tor1aip1, Trappc5, Trio, Tsc22d2, Tsc22d4, Tsn, Ttn, Txlnb, Txnip, Ube2b, Ube2g1, Uqcc2, Uqcrh, Usp2, Utp3,
Vps51, Wbp1l, Wdfy1, Wdr37, Wipf1, Ybx1, Yme1l1, Zbtb7a, Zcchc7, Zdhhc20, Zfx

Down-regulated or lower (314):
Abhd8, Abi1, Acadl, Acadm, Acads, Acta1, Actn2, Adprhl1, Agrn, Akr1a1, Akr1b1, Akt1, Akt2, Alas1, Alas2, Aldh6a1, Anapc5, Ankmy2, Ankrd10, Ankrd13c, Anp32e, Anxa5, Ap1s2, Ap2m1, Arf4,
Arhgap21, Arid2, Asic3, Atp1b1, Atp5pb, Atp5po, Babam2, Bckdhb, Bri3, Btbd1, Bzw2, C1qbp, Calm2, Calm3, Cav1, Ccn2, Ccng1, Ccni, Cd63, Cd74, Cdv3l1, Clk4, Cltc, Clu, Coa5,
Col4a1, Col6a3, Copa, Copb2, Cops4, Cops9, Coq7, Cox5a, Cox7a2l, Cox7b, Cox8b, Cpt1b, Cpt2, Cr1l, Cryab, Crym, Csrp3, Cstb, Ctbp1, Ctnnal1, Cycs, Decr1, Dennd2b, Dennd5a, Dlat,
Dlc1, Dnaja2, Dnpep, Dock9, Dram2, Dsp, Dusp3, Dync1li2, Eln, Emc2, Fabp4, Fblim1, Fbxw11, Fhl1, Flna, Fundc1, G3bp2, Gask1b, Ghdc, Gipc2, Gnb1, Golga4, Gpc1, Gpx3, Grpel1,
Gspt1, Gsta2, Gstp1, Guk1, Gypc, Hadh, Hbs1l, Hcfc1r1, Hhatl, Hipk1, Hk1, Hmgn1, Hmgn3, Hprt1, Hrc, Hspa8, Hspb8, Ibsp, Immt, Inpp5a, Itga7, Ivns1abp, Kat2b, Katnbl1, Kcna2,
Kdelr1, Kdelr2, Kgd4, Kiaa1191, Lamb2, Lamtor1, Laptm4b, Larp4b, Ldha, Ldhal1, Ldhb, Lhfpl6, Lix1l, Lmcd1, LOC685548, LOC690109, Loxl1, Lsm5, Ltbp4, Maf1, Man1c1, Marchf6, Mcee, Mdh1, Mdh2,
Mfn2, Micos10, Mims1, Mlip, Mmrn2, Mpc1, Mrfap1, Mrpl16, Mrpl17, Mrps14, Mrps16, Mrps23, Mrps33, Mrps5, Mrps7, Mrps9, Mtmr6, Myadm, Mybpc3, Myh9, Myl3, Nap1l4, Ndrg4, Ndufa10l1, Ndufa5,
Ndufaf8, Ndufb11, Ndufb5, Ndufb8, Ndufs7, Nek7, Nek9, Nfe2l2, Nisch, Nnt, Nploc4, Nr0b2, Nrep, Obscn, Oxa1l, Pacc1, Pan3, Pcbp1, Pccb, Pde4dip, Pdk1, Penk, Perp, Pgam1, Pgap6,
Pgk1, Phpt1, Pitpnb, Pklr, Plat, Plec, Plxnb1, Pmp22, Pmpca, Pnpla2, Poglut3, Pole4, Polr2f, Popdc1, Postn, Ppfibp1, Ppif, Ppp1cb, Ppp2ca, Ppp2r1b, Prdx1, Prph, Psma5, Psme1, Tep1,
Ptgr2, Ptpn11, Pttg1ip, Rack1, Raly, Ramp2, Rbis, Rbm39, Rcan2, Rere, RGD1561117, RGD1561181, Rhot1, Rmnd5a, Rnase4, Rpl10, Rpl23, Rpl6, Rps11, Rps15, Rps20, Rps6, S100a4, Sccpdh, Scp2,
Sdcbp, Sec31a, Selenof, Selenop, Serbp1, Serpini2, Sf3b2, Shank3, Shmt2, Slain2, Slc12a7, Slc25a3, Slc38a2, Slc4a3, Slc6a8, Smad5, Smim7, Smpd1, Snrnp27, Snx3, Sorbs1, Sorbs2, Sparc, Sparcl1, Sptbn1,
Srsf5, Stard7, Sub1, Tagln, Tbca, Tgm2, Timm10, Tle5, Tln1, Tln2, Tmem126a, Tmem14c, Tmem38a, Tmem65, Tnni3, Tnni3k, Tns1, Tomm22, Tpm1, Tpm4, Trim28, Trim35, Tsen34, Tspan12, Tspan3,
Tubb4b, Uba2, Ubr5, Ucp2, Ugp2, Vamp4, Vdac2, Vdac3, Vegfa, Vegfb, Wdr13, Xpo7, Ywhah, Zfand6
